SSU72
Homo sapiens, Harmonizome dataset CM4AI KOLF21J CRISPRi Gene Perturbation Atlas

SSU72 RNA polymerase II CTD phosphatase homolog (S. cerevisiae).  (NCBI Entrez Gene Database, 29101)

Set type: gene perturbation
Association: gene-gene perturbation associations by differential expression of gene A following perturbation of gene B
Measurement: gene expression by RNA-seq

Increased expression (193):
TEX101, SLC6A19, INHBB, NR1H4, SLC5A7, FLYWCH2, TMEM176B, PDYN, FOXA2, SLC6A18, PLEKHG7, MAGEB1, NKX2-6, CDX2, PCDHA3, RAB41, ISM2, DNMT3L, LAPTM5, RRAD, GSTM2, CCL5, CELA1, SOWAHB, LRRC61,
NAA11, B3GNT8, BHMT2, TMC2, KLLN, SPP2, TMEM217, FOXI1, FSD2, MYOM3, UBE2U, CYP4F12, TPSD1, C9orf152, OR1L6, CHRNB3, C17orf113, CES4A, ZAR1, SPRY1, LDB3, RSPH4A, TMPRSS4, TMPRSS3, PROZ,
ERVW-1, SLC7A13, CLEC20A, TMEM273, WDR97, CCN5, DEPP1, DERPC, VSIR, NFIX, ASB4, DOK7, LY6H, MIP, GZMM, FOXC1, OVOL3, AMPH, LRIT1, UROC1, CD79A, SLAMF6, CREB3L3, ABCA8, FOXD4L4,
GDF7, PLB1, CELA2A, CDS1, PIWIL1, C6orf118, NXPE4, KIAA1755, NPPA, PLET1, CBX5, CGB7, DRD2, LMOD3, ANKRD20A1, KLK12, TTC16, OR2AK2, ERICH6B, BPIFB2, CT55, UBQLNL, HHATL, OR9A4, CLRN2,
CYP1A1, TIGD3, BPIFB1, C20orf144, IL3RA, SLC22A2, ARHGAP40, DKK1, TTC22, ZNF835, STRC, GOLGA8T, RIIAD1, INSL4, IGIP, NMBR, IL9R, EPHA1, PIP, SI, NTN5, SLC38A3, DCT, RBBP8NL, ITGAL,
CPZ, KCNK16, TBC1D21, ERP27, MNX1, GH2, TGM3, MAGEA12, LRRC31, IL17B, FOXP3, IRX1, ACSM5, CD34, RPIA, SLC10A6, LOC102724877, RAMP3, TLDC2, PCDHGA12, HRG, PLA2G4E, FOXG1, ZC2HC1B, FOSB,
ASCL2, HMGCLL1, BAZ2B, TMT1A, KCND3, SFTPD, HS3ST3B1, TNFRSF8, DVL3, SLC12A1, SAT2, BACE1, IL17C, GAL3ST4, HS2ST1, FBXW4, SOHLH2, KCNK12, SYNJ2, CNOT6, FNDC8, DYTN, SLC35B2, PLEKHO2, SELENON,
APBA2, MINPP1, SFPQ, ZNF45, PNPLA7, NAA38, ARHGAP33, SLC7A7, ZNF521, ARID3A, MYOF, KEL, CACNA2D2, MRPS5, C1S, XPA, TESK2, SAMHD1

Decreased expression (92):
- MOSPD3 (motile sperm domain containing 3)
- CHRNA9 (cholinergic receptor nicotinic alpha 9 subunit)
- SSU72 (SSU72 homolog, RNA polymerase II CTD phosphatase)
- PGK1 (phosphoglycerate kinase 1)
- ATOSB (atos homolog B)
- KIRREL1 (kirre like nephrin family adhesion molecule 1)
- PAX6 (paired box 6)
- AQP6 (aquaporin 6)
- RGL4 (ral guanine nucleotide dissociation stimulator like 4)
- EXTL1 (exostosin like glycosyltransferase 1)
- C2CD4D (C2 calcium dependent domain containing 4D)
- DNAH12 (dynein axonemal heavy chain 12)
- NLRP10 (NLR family pyrin domain containing 10)
- RNF39 (ring finger protein 39)
- FGF9 (fibroblast growth factor 9)
- ACAN (aggrecan)
- ASAH2 (N-acylsphingosine amidohydrolase 2)
- BTLA (B and T lymphocyte associated)
- OAZ3 (ornithine decarboxylase antizyme 3)
- GDPD4 (glycerophosphodiester phosphodiesterase domain containing 4)
- MLIP (muscular LMNA interacting protein)
- PCDHB14 (protocadherin beta 14)
- TRPM1 (transient receptor potential cation channel subfamily M member 1)
- ACOT1 (acyl-CoA thioesterase 1)
- DRD3 (dopamine receptor D3)
- NKX3-1 (NK3 homeobox 1)
- GJA9 (gap junction protein alpha 9)
- BLOC1S4 (biogenesis of lysosomal organelles complex 1 subunit 4)
- ADAMTS14 (ADAM metallopeptidase with thrombospondin type 1 motif 14)
- PSME1 (proteasome activator subunit 1)
- LTBP3 (latent transforming growth factor beta binding protein 3)
- AKR1C1 (aldo-keto reductase family 1 member C1)
- NUCKS1 (nuclear casein kinase and cyclin dependent kinase substrate 1)
- HP1BP3 (heterochromatin protein 1 binding protein 3)
- TRAPPC6A (trafficking protein particle complex subunit 6A)
- PIH1D1 (PIH1 domain containing 1)
- ZNF677 (zinc finger protein 677)
- KLK14 (kallikrein related peptidase 14)
- LPIN3 (lipin 3)
- HBEGF (heparin binding EGF like growth factor)
- ATPSCKMT (ATP synthase c subunit lysine N-methyltransferase)
- HNRNPLL (heterogeneous nuclear ribonucleoprotein L like)
- AOPEP (aminopeptidase O (putative))
- BLOC1S2 (biogenesis of lysosomal organelles complex 1 subunit 2)
- MIA3 (MIA SH3 domain ER export factor 3)
- SLC35E1 (solute carrier family 35 member E1)
- CITED1 (Cbp/p300 interacting transactivator with ED-rich tail 1)
- NPRL3 (NPR3 like, GATOR1 complex subunit)
- RINL (Ras and Rab interactor like)
- MRPL51 (mitochondrial ribosomal protein L51)
- MRPL43 (mitochondrial ribosomal protein L43)
- ZNF570 (zinc finger protein 570)
- SH3BP5 (SH3 domain binding protein 5)
- PTRH1 (peptidyl-tRNA hydrolase 1 homolog)
- MDP1 (magnesium dependent phosphatase 1)
- SNAI2 (snail family transcriptional repressor 2)
- NRBP2 (nuclear receptor binding protein 2)
- TERF2 (telomeric repeat binding factor 2)
- MARCHF9 (membrane associated ring-CH-type finger 9)
- MTCL3 (MTCL family member 3)
- MCOLN1 (mucolipin TRP cation channel 1)
- HSPBP1 (HSPA (Hsp70) binding protein 1)
- CCAR2 (cell cycle and apoptosis regulator 2)
- SARAF (store-operated calcium entry associated regulatory factor)
- DDX59 (DEAD-box helicase 59)
- ADAMTS2 (ADAM metallopeptidase with thrombospondin type 1 motif 2)
- PLD5 (phospholipase D family member 5)
- PPCS (phosphopantothenoylcysteine synthetase)
- ATP6AP1 (ATPase H+ transporting accessory protein 1)
- FBXW9 (F-box and WD repeat domain containing 9)
- DDT (D-dopachrome tautomerase)
- RING1 (ring finger protein 1)
- ZNF620 (zinc finger protein 620)
- SEC61A2 (SEC61 translocon subunit alpha 2)
- TCP1 (t-complex 1)
- MAP2 (microtubule associated protein 2)
- CD83 (CD83 molecule)
- MTERF4 (mitochondrial transcription termination factor 4)
- FAT4 (FAT atypical cadherin 4)
- TBXA2R (thromboxane A2 receptor)
- MMP19 (matrix metallopeptidase 19)
- NHP2 (NHP2 ribonucleoprotein)
- JAG1 (jagged canonical Notch ligand 1)
- COPA (coat protein complex I subunit alpha)
- NMRAL1 (NmrA like redox sensor 1)
- MRPS14 (mitochondrial ribosomal protein S14)
- APPL2 (adaptor protein, phosphotyrosine interacting with PH domain and leucine zipper 2)
- RASGRP2 (RAS guanyl releasing protein 2)
- IMP4 (IMP U3 small nucleolar ribonucleoprotein 4)
- PDZD4 (PDZ domain containing 4)
- ST6GALNAC4 (ST6 N-acetylgalactosaminide alpha-2,6-sialyltransferase 4)
- MYL9 (myosin light chain 9)
